Organism: Homo sapiens
Source: Enrichr library RNAseq Automatic GEO Signatures Human
Set type: genes differentially expressed between conditions of a GEO RNA-seq study

Up-regulated or higher (250):
STOM, GMPR, SERPINE1, GCLM, PLOD2, XRN1, TMX1, ANXA1, RGMB, SPART, PLSCR1, SCN8A, ACSL3, TNFSF15, OTUD4, KPNA4, IFI44, LGMN, CPEB2, DKK1, ARSJ, UAP1, PPM1K, HERC6, NAPA,
ANKFY1, DTNA, LAMTOR3, NOP2, STAT2, DUSP1, TRIM21, PMP22, SEMA3D, TDRD7, IFI16, CISD1, PALM2AKAP2, PLSCR4, INHBA, RNF19B, SAT1, EGR1, IRF9, NT5C3A, SH3RF1, IFIT5, RNF114, APOL6, ISG20,
CDV3, BTG3, LDLR, ATP1B1, PCGF5, MCL1, ZNF697, RND3, MYL12A, NAV3, MT2A, TAP2, OAS1, RAB9A, TMEM87B, SGK1, NANS, NCOA7, MTHFD2, IFI6, SAMHD1, VEGFC, USP18, NT5E, HELZ2,
CPPED1, CTSS, HLA-E, INSIG1, ANKRD1, LGALS9, PITPNB, MYD88, TMEM87A, NIPSNAP3A, C3orf38, IFI35, PTX3, PNPT1, POMP, NSUN2, SERPINB2, PTGER4, TMEM158, ZC3HAV1, SAMD9, HECW2, DNAJC1, SRGN, IFITM1,
IFIT3, ERAP1, NRIP1, GBP3, HBEGF, WARS1, GRINA, TM9SF1, TOX, INTS7, GOLM1, TRIM22, PSME1, SP100, IL1RAP, DDX60, CREB5, NUDCD1, IFITM3, OAS2, IRF7, PHF11, MET, TRIM69, RNF149,
CHMP5, DDX60L, GLIPR1, HPSE, PARP12, UBE2L6, GPR180, NBN, NR3C2, BCL2A1, IL7R, TAPBP, NR3C1, TAP1, CREM, GBP1, PSME2, SAMD9L, NPC1, EIF2AK2, PTGS2, XAF1, XIRP2, GEM, CUL2,
ALCAM, ZC3H12C, MLKL, NCEH1, ZNFX1, BTN3A3, TOR1AIP1, PML, NAV2, C1GALT1, HK2, HLA-B, ARMC8, SHFL, SYNE1, PRELID1, ELL2, OAS3, CD55, LAP3, INTS12, SLC30A7, TMEM50A, IFITM2, IFI27,
AC008522.1, CD274, SPATS2L, APOL1, PHLDA2, STARD4, PLAUR, CCN2, N4BP1, COQ10B, HLA-C, SMG1P3, BLZF1, MX2, TRIM38, CD47, CTSL, NECAP1, PARP9, NFE2L3, EPB41L3, UGCG, RNF213, AZI2, WDFY1,
SEMA3A, PSMA3, ISG15, TFEC, S100A11, CD164, CMPK2, NMI, ADAR, PFDN2, DDX21, CXCL8, STRIP2, CDK6, B2M, OPTN, TLDC2, SP110, USP15, LY6E, PARP14, IFIH1, IFI44L, S1PR1, TRIM14,
LRRFIP2, DCBLD2, HLA-A, PARP10, ADAMTS1, MARS1, TNFAIP3, DTX3L, DUSP5, BCL2L13, TRIM5, STAT1, BST2, MASTL, MX1, NRCAM, RIGI, SLC71A1, PATL1, DLC1, FOSL1, COL8A1, SNRPA1, ZFP36L1, LGALS8

Down-regulated or lower (250):
ABCA8, AC093838.4, AC109486.1, AC240274.1, ACE, ADGRA2, ADGRA3, AGAP3, AGFG2, AGO1, AIF1L, ALDH7A1, ALKBH7, APAF1, ARHGAP27, ARHGAP28, ARHGEF17, ARPC1A, ARPIN, ARRB1, ATP9A, B4GALNT4, BTBD7, C20orf204, CACFD1,
CACNB3, CASTOR1, CBX2, CBX5, CCDC88C, CCDC9B, CCM2L, CD93, CDK19, CDKN1C, CEP68, CERK, CHST7, CIT, CLCF1, CMTM3, CNTNAP3, CORO6, CPTP, CRACD, CRACR2B, CREB3L4, CRTC1, CTDSPL, CYB561,
D2HGDH, DIPK1B, DMTN, DRAXIN, DYRK1B, EEIG1, EFNA4, EHMT2, EIF4B, EIF4EBP2, EML1, EMP2, EPHB4, EPOR, EXD3, EXTL3, FABP5P7, FAM168A, FAM168B, FAM171A1, FAM171A2, FAM78A, FAM89B, FEZ1, FGD5,
FNBP1L, FOXRED2, FSCN1, GDF11, GDPD1, GDPD5, GFOD2, GFOD3P, GIT2, GOLGA2P7, GOLGA8N, GPR162, GRAMD1A, GRAMD4, GSN, H3-3A, HID1, HMCN1, HNRNPA0, HOMER3, HOXA7, HTRA3, IDH2, IFT22, IGF2R,
INKA2, INPP4B, IRAG1, ITGA6, ITPKB, KANK2, KCNMB4, KCTD12, KCTD15, KIAA1549, KIAA1671, KIF26A, KLHDC8B, KMT5C, KRABD2, LFNG, LRP1, LYN, MAGI1, MAP1B, MAP3K12, MARCHF8, MARCHF9, MATCAP1, MEGF6,
MEGF9, METRN, MEX3A, MEX3B, MEX3D, MGAT5B, MINDY1, MMP14, MMP15, MMP16, MPST, MTCL2, MTURN, MUM1, MYO18A, MYO7A, NACC2, NATD1, NEURL1B, NHSL2, NINL, NISCH, NMNAT1, NOTCH3, NOVA2,
NRP2, NT5DC2, NUAK1, NUDT3, NUDT4B, NUDT4P2, NYAP1, NYNRIN, OAZ2, ORAI2, P4HA3, PARD6G, PBXIP1, PCDHGA7, PCDHGB3, PCNT, PCYOX1L, PGF, PGM2L1, PGPEP1, PHETA1, PHEX, PHF14, PLCG1, PLEKHM3,
PLXND1, PRKCA, PRSS2, PRXL2A, PSMD4P1, RAI1, RGS12, RHOBTB1, RNF125, RP1-283E3.4, RP11-468E2.1, SAPCD2, SARAF, SCARA3, SCN5A, SDC3, SEMA3G, SEMA4G, SEMA6A, SEMA6C, SERF1A, SESTD1, SH3TC2, SHROOM1, SHROOM4,
SLC16A13, SLC23A2, SLC25A29, SLC29A4, SLC2A4RG, SLC35E2B, SOCS7, SOX18, SPRY3, SSBP3, STAG3, SUFU, SUMF1, TBC1D14, TBC1D8, TCF3, TEAD2, TLE2, TMC7, TMEFF1, TMEM107, TMEM170B, TMEM204, TMEM44, TMEM8B,
TNK2, TP53I11, TRIM2, TSHZ1, TSPAN12, TSPAN15, TTYH3, TUBA1A, TUBB3, UBE4B, UNC119B, USF2, USP22, VAT1, WFS1, WNT9A, ZFTA, ZKSCAN1, ZMAT3, ZNF358, ZNF48, ZNF627, ZNF74, ZNF785, ZNF891

Gene set: Central Role Glutamine Chlamydia GSE147538 1
Study: GSE147538
